BRD-K12184916_NVP-BEZ235_SKBR3_3_h_1.11_um
Homo sapiens, Harmonizome dataset LINCS L1000 CMAP Signatures of Differentially Expressed Genes for Small Molecules

Set type: small molecule perturbation
Association: gene-small molecule associations by differential expression of gene following small molecule perturbation
Measurement: gene expression by L1000 assay

Increased expression (62):
- 1060P11.3
- ALDH4A1 (aldehyde dehydrogenase 4 family member A1)
- APOBEC3B (apolipoprotein B mRNA editing enzyme catalytic subunit 3B)
- ATF3 (activating transcription factor 3)
- AURKA (aurora kinase A)
- BBOX1 (gamma-butyrobetaine hydroxylase 1)
- BMP4 (bone morphogenetic protein 4)
- BTG2 (BTG anti-proliferation factor 2)
- C6orf62 (chromosome 6 open reading frame 62)
- CCL2 (C-C motif chemokine ligand 2)
- CCN1 (cellular communication network factor 1)
- CCNF (cyclin F)
- CCNG2 (cyclin G2)
- CDKN1B (cyclin dependent kinase inhibitor 1B)
- CENPE (centromere protein E)
- CHI3L1 (chitinase 3 like 1)
- CNDP2 (carnosine dipeptidase 2)
- CXADR (CXADR cell adhesion molecule)
- CXCL8 (C-X-C motif chemokine ligand 8)
- DDIT4 (DNA damage inducible transcript 4)
- DEPP1 (DEPP autophagy regulator 1)
- EDN1 (endothelin 1)
- EFHD1 (EF-hand domain family member D1)
- EGR1 (early growth response 1)
- FAS (Fas cell surface death receptor)
- GADD45A (growth arrest and DNA damage inducible alpha)
- GADD45B (growth arrest and DNA damage inducible beta)
- GARRE1 (granule associated Rac and RHOG effector 1)
- GPRC5A (G protein-coupled receptor class C group 5 member A)
- H2AC6 (H2A clustered histone 6)
- H2BC12L (H2B clustered histone 12 like)
- H2BC8 (H2B clustered histone 8)
- HBP1 (HMG-box transcription factor 1)
- HMMR (hyaluronan mediated motility receptor)
- HSPA6 (heat shock protein family A (Hsp70) member 6)
- ICAM2 (intercellular adhesion molecule 2)
- IRF6 (interferon regulatory factor 6)
- KDM3A (lysine demethylase 3A)
- KIF20A (kinesin family member 20A)
- KLF2 (KLF transcription factor 2)
- KLF6 (KLF transcription factor 6)
- MYBPC1 (myosin binding protein C1)
- NEBL (nebulette)
- NFKBIA (NFKB inhibitor alpha)
- NUSAP1 (nucleolar and spindle associated protein 1)
- PLAU (plasminogen activator, urokinase)
- PLK1 (polo like kinase 1)
- PRKACB (protein kinase cAMP-activated catalytic subunit beta)
- PSRC1 (proline and serine rich coiled-coil 1)
- PTX3 (pentraxin 3)
- RCAN1 (regulator of calcineurin 1)
- RHOB (ras homolog family member B)
- S100P (S100 calcium binding protein P)
- SAT1 (spermidine/spermine N1-acetyltransferase 1)
- SCGB2A2 (secretoglobin family 2A member 2)
- SULT1C2 (sulfotransferase family 1C member 2)
- TFAP2C (transcription factor AP-2 gamma)
- TMT1A (thiol methyltransferase 1A)
- TSC22D3 (TSC22 domain family member 3)
- TTK (TTK protein kinase)
- YKT6 (YKT6 vesicular SNARE protein)
- ZFP36 (ZFP36 zinc finger CCCH-type)

Decreased expression (36):
- ACKR3 (atypical chemokine receptor 3)
- AIF1 (allograft inflammatory factor 1)
- AKR1C2 (aldo-keto reductase family 1 member C2)
- AKR1C3 (aldo-keto reductase family 1 member C3)
- ALDH1A1 (aldehyde dehydrogenase 1 family member A1)
- ATMIN (ATM interactor)
- ATP2A2 (ATPase sarcoplasmic/endoplasmic reticulum Ca2+ transporting 2)
- ATP2B4 (ATPase plasma membrane Ca2+ transporting 4)
- BTBD3 (BTB domain containing 3)
- CCND2 (cyclin D2)
- CD44 (CD44 molecule (IN blood group))
- CDC25A (cell division cycle 25A)
- CES1 (carboxylesterase 1)
- CHST2 (carbohydrate sulfotransferase 2)
- COL15A1 (collagen type XV alpha 1 chain)
- COL6A3 (collagen type VI alpha 3 chain)
- CTSH (cathepsin H)
- CTSZ (cathepsin Z)
- FBN2 (fibrillin 2)
- FN1 (fibronectin 1)
- FOLR1 (folate receptor alpha)
- HPGD (15-hydroxyprostaglandin dehydrogenase)
- JADE2 (jade family PHD finger 2)
- MEIS1 (Meis homeobox 1)
- MPPED2 (metallophosphoesterase domain containing 2)
- MXRA7 (matrix remodeling associated 7)
- NRP1 (neuropilin 1)
- PHYH (phytanoyl-CoA 2-hydroxylase)
- PRKCB (protein kinase C beta)
- PRMT1 (protein arginine methyltransferase 1)
- RRS1 (regulator of ribosome synthesis 1)
- SLC20A1 (solute carrier family 20 member 1)
- TGFBI (transforming growth factor beta induced)
- TNS1 (tensin 1)
- UGDH (UDP-glucose 6-dehydrogenase)
- XIST (X inactive specific transcript)
